Organism: Homo sapiens
Source: CM4AI KOLF21J CRISPRi Gene Perturbation Atlas, Harmonizome

Up-regulated genes (298):
AADACL3, ABCA10, ABCB1, ABCC9, ABLIM3, ACADL, ACSBG2, ADCY4, ADGRD1, AIPL1, ALDH8A1, ALX1, AMER2, AMIGO1, ANG, APOBEC3G, APOC2, APOL6, AQP1, AQP4, ARHGAP25, ARL5A, ASB11, ASB9, ATP10B,
ATP2B3, ATP5MG, AZU1, BET1L, BIN2, BLOC1S6, BMF, BPIFB1, BRI3, BRICD5, BSND, BTBD16, BTD, C12orf57, C1QL4, C1QTNF2, C1R, C20orf204, C9orf50, CABCOCO1, CALCA, CALCR, CALHM5, CAND2, CAPN14,
CARD9, CASP4, CASS4, CBLN3, CBY1, CCDC158, CCDC27, CCDC74B, CCNE2, CCR6, CD160, CD1C, CDC37, CDH5, CER1, CFAP206, CHAC2, CHI3L2, CHST1, CIMAP2, CLIC3, CNOT4, CNTFR, COL20A1, COPB2,
COPS7B, COPZ2, CORIN, CORO6, COX8C, CRYBA4, CXorf65, CYP17A1, DDB2, DDI1, DNAAF6, DNAH10, DNAH2, DUSP29, DYDC2, EBF4, ELAC1, EPPIN, ESM1, ETV2, FAM161B, FAM167A, FAM221B, FERMT1, FETUB,
FGF4, FIBIN, FMOD, FOXA2, FOXE1, FPR1, FXYD3, GADD45B, GALNT10, GDPD3, GIP, GIPC3, GLI4, GMFG, GNAT2, GNGT1, GOLGA7B, GOLGA8Q, GPR12, GPX5, GSC, GUCY2D, GYS2, H2BC8, HARS1,
HCRTR1, HNRNPAB, HRH4, HTR1B, ICAM2, IGFBPL1, IL1A, IL5RA, ILKAP, INSC, ISM2, ITGA6, ITGB7, JARID2, KCNH8, KCNN2, KIAA1755, KIF5A, KLK7, KRT17, LEF1, LGALS12, LGALS4, LIPN, LMOD3,
LOC122526780, LRIT3, LRRC55, LURAP1L, LY6L, MAG, MAGEB17, MALL, MAST4, MC5R, MCHR1, MDM2, MEI1, MEIS1, MOV10L1, MPLKIP, MROH5, MS4A15, MSH6, MT1X, MYH15, MYPN, NACA2, NAP1L5, NDST4,
NME8, NPPA, NRN1, NT5C2, NTF4, NUTM2B, OLFML1, OR2A12, OR52A5, OR56B2, OR5A2, OR6B1, OVCH1, OVOL2, P2RX7, PA2G4, PASD1, PAX4, PAX6, PCDH19, PCDH9, PCDHA8, PDCL2, PDE6C, PGLYRP2,
PI15, PIK3R5, PKD1L3, PLA2G10, PLA2G5, PLIN4, POTEI, POU4F2, PPP1R2B, PRDM1, PRM1, PSME2, PSORS1C1, PTH, RAMP3, RHAG, RIC8A, RNASEL, RND3, RNF41, ROPN1B, RPS17, RPS19, S100A14, S100G,
SAMD11, SAMD15, SAMD3, SAMD5, SDC2, SERPINC1, SH3TC2, SHOX, SHROOM1, SIGLEC11, SIM1, SLC10A5, SLC22A10, SLC22A25, SLC25A41, SLC37A2, SLC39A5, SMIM31, SNCB, SOAT1, SPATA45, SPATS1, SPDEF, SPEM1, SPMAP1,
SQOR, SRP9, SS18L2, SSUH2, SUN5, SV2B, SYNE3, TBC1D28, TBC1D8, TENM1, TEX11, TEX261, TEX29, TEX46, TFAP2D, TIGD6, TMEM156, TMEM82, TMPRSS15, TP73, TRIM60, TRPV5, TRPV6, TSHB, TTC16,
TTC21A, TTC9B, TTR, UBQLNL, UGT1A8, UNC5B, UPK2, USHBP1, VEPH1, VSTM1, VWA3A, WFDC13, WFDC3, WLS, WNT4, ZBBX, ZC3H11C, ZCCHC14, ZDHHC2, ZNF189, ZNF593OS, ZNF750, ZNG1E

Silenced gene: ARGLU1
